# Increased/decreased sensitivity to drug in a RIT1M90I mutant background in PC-9, Mutation: RIT1 (ETG6016) M90I| erlotinib 40.0 nM

Organism: Homo sapiens
Source: BioGRID ORCS
Library: Brunello (human) (CRISPRn, knockout, Cas9)
Format: Pool, positive and negative selection
Genes scored: 19363
Analysis: MaGeCK
Hit criterion: Score.1 (CRISPR Score (CS)) < -0.5 AND Score.2 (Log10 (p-value)) > 1.3 OR Score.1 (CRISPR Score (CS)) > 0.5 AND Score.2 (Log10 (p-value)) > 1.3
Study: Vichas A (2021), PMID 34373451

Genes with a significant negative CRISPR score confer decreased growth in the presence of erlotinib in a RIT1 mutant background upon KO , genes with a positive CRISPR score confer increased growth in the presence of erlotinib in a RIT1 mutant background upon KO

Hits (1371):
FDXR, ALG2, MTREX, DHPS, USP9X, ZNHIT2, DAD1, IARS1, CCDC28A-AS1, DNLZ, HSPE1, HARS1, RPS27, PGS1, RUVBL1, ATP6V0C, MARS1, RPS15A, WDR74, RPL12, LRRC37A3, KPNB1, ADSL, TRPM7, PRPF8,
KIF11, ELP3, CDIPT, YRDC, RPL18, SMC2, PDCD7, RPS20, NOL9, SRSF2, INTS10, MFAP1, EIF4A1, FBXW11, RPL36, CSE1L, CLTC, PPCDC, PSMA6, AURKA, PCNA, RRM1, CIAO2B, RPL28, CDC37,
NLE1, RBM22, RPL34, SRSF7, TIMM44, DHX15, COX15, DHX8, YARS2, SDAD1, DPH3, XPO1, FDX2, SBNO1, PWP2, VCP, RPS8, UBA3, EIF4G1, H2AC13, IARS2, UBA1, POLR2L, LIPT2, NAMPT,
UXS1, GPN2, FPGS, RPL27, RPS24, TUBB, PAK1IP1, RPS4X, NCAPG2, EIF1AX, TBC1D3D, RPL27A, PSMA7, ETF1, RPS23, DYNLRB1, LTO1, RPS13, PLK1, HMGCS1, DDX54, SOD1, RPS6, ATP6V0B, RPL24,
POP5, EFTUD2, DNAJC9, U2AF1, PSMG1, ACTB, LIAS, CEBPZ, CHEK1, PPP1CB, RPSA, RPS15, CHMP6, PSMB4, UTP20, LSM2, RIT1, ABCE1, RBM25, PSMB1, INTS6, NUP43, PSMD6, EIF3C, LIN52,
GMPS, DNAJC8, MAK16, ATP5MF, CNOT3, TIPIN, TIMM10, VPS25, RPS7, AGAP4, SF1, PPP1R11, RPL23A, CARS1, RFC5, TP53RK, CLNS1A, DUX4, PSMD7, NUDC, RPS17, ATP6AP1, CDK1, INTS9, PFDN2,
TOP2A, SNRPD1, POLR3C, ARF6, GNB1L, DUT, ZCRB1, SLC3A2, ATP6V1B2, RPS21, PSMB2, MIS18A, POP7, NDOR1, RPS16, COPS5, HSPA5, PSMG3, LUC7L3, BCL2L2-PABPN1, SNRPD3, DCTN6, POLR2B, DBR1, PGD,
RPS19, SRP54, PSMA4, VHL, SPDL1, MARS2, TAF10, CAPZB, PRMT1, PAICS, NOP58, BUB3, DDX49, NFS1, DHX9, AIRIM, SNRPF, PPAT, ELOB, MAGOHB, TUBGCP2, RPS26, CDK12, ALG13, SDE2,
SACM1L, RPS14, RFC2, RPS10, TERF2, PRELID3B, U2AF2, GINS3, RPL6, TBC1D3I, EIF4A3, RPL26, NOL10, POLD1, NUTF2, RPE, RTCB, DDX23, CHMP7, PSMA3, DDX18, GMPPB, SF3B3, SNRPD2, NCBP2,
GTF2A2, RPL8, FAU, NUP98, SF3B5, UBE2I, MOB4, HYPK, ZNF830, EIF6, SS18L2, ARIH1, COPS2, MCM3, MOCS3, CENPK, ATIC, POLG2, TOMM40, MYC, GTPBP4, PSMC6, ICE2, MED14, PNPT1,
ATP6V1E1, POLE, PSMB3, SHOC2, PHB1, CPSF3, UTP11, CENATAC, SNRNP40, GINS2, CCT4, RPP21, NUP85, RPL37, GGPS1, MRPL4, SPOUT1, RPL30, WDR12, RPL31, RPA3, RCL1, MMS22L, PSMB5, EIF3B,
RPL15, PSMD3, WDR18, HSPD1, ZPR1, NCAPD3, CCT3, PPAN, PSMA5, PSMC4, GNL2, SYS1, TIMM9, FNTA, UHRF1, SRSF6, NSMCE3, WDR46, NOL6, GAPDH, EIF5, RPAP1, NEDD1, MED11, ERH,
GNL3, SDHA, YTHDC1, DKC1, SSU72, SNU13, UMPS, DPH5, EPRS1, ANAPC2, RHEB, RPL37A, TAF1B, POLR3B, RBM39, INTS1, NOL7, RPLP0, PSMD4, WDHD1, AURKB, RPL4, RPL3, RUVBL2, RPA2,
ACTR10, PSMD14, SDHD, WDR77, HSCB, PLK4, HSP90B1, GTF2E2, COPA, RPL19, PRORP, ANAPC1, TBC1D3G, GART, PPIAL4E, SUPT6H, USP17L22, USP7, PSMG2, RAD51D, POLR3A, NUP160, TBCE, PHF5A, PRPF4,
CCT7, DCAF1, TAF6, POLR2I, LRRC37A, ARL2, ZNF626, GNPNAT1, DTYMK, TRAPPC3, GFER, RFT1, RPL17-C18orf32, VPS28, ROMO1, EGFR, MRPL20, CARNMT1, GOLGA6A, NAA10, DDX56, MCL1, HAUS5, AFG2B, SHQ1,
RPL5, EEF2, WDR82, SEPTIN7, POP1, SF3B1, VARS1, EIF2S1, RPN2, PRMT5, DDX21, ISY1-RAB43, POLD2, NEDD8, AP2S1, NIPBL, TIMELESS, TUT1, TBC1D3K, HNRNPU, TANGO6, ATR, SAP18, FURIN, STRAP,
SRSF1, GPX4, DHX33, TEDC1, TFRC, TPT1, PAXBP1, SPDYE6, UTP15, HNRNPK, TELO2, SNRNP25, TCP1, NOP16, BCS1L, PRPF40A, RPF2, PSMA2, NOC4L, RPEL1, PTP4A2, TAF1C, CKAP5, RPP30, PPP4C,
ATP1A1, DNM2, TBC1D3C, CPSF2, PHB2, SKA2, PFAS, TNPO3, UXT, RARS1, DHX37, GRB2, TXN, PFDN5, DHODH, PCBP1, ANKRD20A1, KIF23, SF3B2, RBX1, EIF2S2, CCT2, GTF3C3, FTSJ3, PSMC1,
MRPS21, RPL36AL, CCND1, PPP1R7, PRPF38A, IMP3, GINS4, TUBGCP4, SMU1, RNGTT, RPL11, SMG1, CMPK1, HSPA9, HSPE1-MOB4, SCO1, UBR4, SMN1, DDX20, RRS1, IMP4, PPIAL4A, NOL12, TAF2, TPR,
DDOST, ERCC2, EIF4E, ATP6V1F, NUDT21, RCC1L, ALG6, ELAC2, UROD, DIS3, INTS11, CDCA8, DICER1, SFPQ, METAP2, CCNB1, NPIPB9, CLP1, TBCD, UBA52, ITGB1, DOHH, MRPL15, POLR1C, NIP7,
EXOSC2, TBCC, LARS1, LIPT1, POLR2C, MDN1, NOB1, RPL35, BUD31, GOLGA6L1, ALYREF, DNMT1, RAD51C, CTR9, SLC33A1, PREB, ATP6V1G1, RBBP6, CCT6A, EIF2B2, DCAF15, NELFCD, CMTR1, MBTPS2, DDX10,
MPI, PI4KA, ATP6AP2, ATXN7L2, H3-3A, FXN, LSM4, GINS1, PTPMT1, PPP1R8, CDC5L, SMN2, ALDOA, WDR75, PET117, NSF, SAE1, TRNT1, CUL4B, TICRR, NUP88, SART3, POLR1B, TRMT112, ELP2,
GALE, EIF3A, SRP14, NUP155, RAD9A, COX17, PPIAL4F, ISCA1, SMC6, SNRPE, SBDS, UBE2N, TGS1, TRAPPC1, COA6, RACK1, IGBP1, RPL7, NOP53, RUMY3, NELFB, POLR3K, TGIF1, NDUFAF1, POLR2D,
BUB1B, PSMB7, OXA1L, ANAPC11, UTP3, TRAPPC5, TOMM22, CDK4, AMY1C, SNRNP200, RIOK1, POLR2G, EIF3E, ISY1, QARS1, UQCRB, CRNKL1, BANP, RSL24D1, NOP56, VMA12, SUPT16H, PKN2, SDHB, DDX55,
MCMBP, RRN3, ORC3, ORC5, RNMT, RSL1D1, CSTF3, ANKRD49, RAD17, TINF2, TSR2, PGAM1, DCPS, SF3A2, NACA, KTI12, RPRD1B, CCS, PSMD11, CFAP20, COA7, BRF1, ATP5F1A, PSMD12, FDX1,
CDK7, MRPS25, USP39, MAD2L2, LSM7, ATP5F1C, RBBP4, EIF3I, EXOSC7, RAD51, RPL21, NVL, METTL16, ENO1, UQCRC1, TOPBP1, EIF2B3, XPO5, PPIL2, ATP6V1C1, DDX42, IRF2BP1, UQCRC2, ARID5A, EEFSEC,
BIRC5, CCDC6, LSM3, RPS27A, POLR3H, UBAP1, CIT, TEX10, DPF1, TUFM, ELL, RPS9, TP53TG3B, AMY1B, RIOK2, EPC2, DCTN5, ELP1, ATP6V1A, RPUSD4, TAF1, RBM19, PSMD13, MRPS14, DNAJC11,
NMD3, CRCP, GFM1, DNA2, CLEC3B, POLRMT, UTP4, THOC1, NBPF20, NAA20, RPL18A, UTP6, MED25, SNRNP70, DR1, PWP1, PHAX, PDCD11, SARS1, WDR25, SEC13, EIF2B4, PES1, ANKLE2, MAGOH,
PPIL1, SMC1A, GFPT1, CHURC1-FNTB, ATP6V1D, NHP2, PPP6C, DHX16, WDR43, CLASRP, ABCF1, MCM7, IK, QRSL1, HAUS4, SMC4, ATP2A2, PMPCA, PPRC1, TUBA1B, LENG8, HUS1, MED6, TPI1, PRPF38B,
NXF1, NFE2L2, NR2C2AP, MEPCE, DCLRE1B, COPB1, CGB1, SPC25, DNAJC17, MED8, MRPS12, PAF1, MRPL23, USP8, BRCA1, PTPN23, BCCIP, HCFC1, IPO13, ELOF1, BRIX1, G6PD, CDC6, PCBP2, HINFP,
VPS72, POLR2F, EXOSC6, RPS18, NUBP2, RPL7A, ZNG1E, VMP1, POLR3F, MAT2A, RPS3A, INTS15, PTPN11, ARMC7, U2SURP, WEE1, DHFR, HNRNPC, CHMP4B, GTF2E1, THG1L, IMPDH2, GOLGA8K, CENPN, PPP1R15B,
SRP9, GLRX5, RRP1, TKT, DOLK, ILF2, CTPS1, MRPL57, CGB8, NUF2, LSM6, DDX46, THOC3, MRPL46, EIF2S3, INTS7, UBE2H, NARS1, DARS1, TEPSIN, CFAP298, COASY, RAD1, POLR2H, KCMF1,
PHF23, CDC20, PSMB6, SEPHS2, HMGA1, CHERP, ATP13A1, SRSF11, WBP11, RPL32, UFSP2, COPB2, RGPD8, TIMM13, SRF, AARS1, SF3B4, NBPF10, EFL1, HJURP, USPL1, MVK, SPDYE2, SF3A3, PRELID1,
SPTLC2, RCC1, UBE2V1, SMNDC1, ATP6V0D1, NCAPH2, UFC1, FOXA1, RFC3, METAP1, NUP205, PPWD1, GTF2B, WDR83, POLE2, WDR36, CARM1, PRIM1, NELFA, DPH2, TUBB8, CHD4, AQR, ARF4, TBC1D3B,
DPY30, MRPL43, NAT10, EARS2, NAA50, RPP40, RAC1, CDC27, DHX35, COX11, PSMC2, RPL17, GET1, DDX52, IGF1R, MFN2, MRPL12, TOMM20, TPK1, XRCC6, ALG5, ALG14, FARSA, SENP8, METTL14,
DYNC1I2, OR7E24, NBPF15, LONP1, RACGAP1, SLC35B1, TBC1D3H, SKP1, OSTC, VARS2, ASH2L, TEAD1, RABGGTB, LYRM4, EEF1A1, TFAM, TRMT61A, ATP5PO, RBMX, MLXIP, NUCLEOLIN, ANKRD20A3P, PRC1, POLR1E, PPFIA1,
TRMT5, SARS2, ZCCHC14, ALG1, NOLC1, HEMK2, COA5, CNOT10, BUD23, PAFAH1B1, NHLRC2, NDUFAB1, RPL39, LSM11, POLR1G, CAD, GPS1, KPNA6, TLE5, MZT1, DDX51, MRPL38, KIF14, TUBGCP3, KAT7,
CHAF1B, RPS2, RPL10A, PIK3C3, RPLP2, EMC2, RPL7L1, POLR2E, MAD2L1BP, METTL3, ACACA, MPHOSPH10, MRPS16, DDX41, KARS1, XRCC5, AMD1, EPS8L1, DCDC2B, TFB2M, PPCS, NCBP1, NOC2L, UTP23, VPS18,
GRPEL1, RPS25, EXOSC4, YKT6, PMPCB, GLS, OSBP, PLEKHG6, TPX2, YBX1, RPS10-NUDT3, ACSL3, RARS2, WDR3, ZC3H8, LARS2, DHX36, SLC7A5, DMAP1, UBAP2L, HAUS6, HDAC7, INTS14, MED4, MYBL2,
VMA22, OR4F17, NPIPB6, THOC5, RPAP3, CLCC1, UBE2F, TRIM43, PRPF6, SNF8, SCUBE3, CPD, LSM5, DOCK5, LRPPRC, COX4I1, EIF3CL, GPKOW, ILF3, DPAGT1, UQCR10, TTI2, ALG1L2, GPR17, MCM6,
CDC16, IBA57, CEP85, PSTK, CENPM, RPS3, DDX1, CLSPN, DLST, EMG1, COX7C, STRN4, MRPL41, EXOSC10, MRPL10, MRPS18A, WDR1, NUBP1, SON, NDUFA2, POLD3, GPATCH8, SRRT, SOS1, NDUFS5,
GTF2H4, FUBP1, SUPT4H1, CLASP1, TPRKB, CPSF6, IST1, PPIAL4G, SUPT3H, DDX3X, MMS19, GTF3C5, TP53, ZNF165, TRIM49D2, PRKRIP1, SEC61A1, RNF8, ZNF333, SNAP23, RTEL1, NAA25, EIF2B5, ISG20L2, NAA15,
H3C14, VPS26A, DLG5, NRBP1, PPP1R10, MRPS35, SPDYE1, MRPL11, BTF3, MRPS5, PGAM4, DCTN4, OR4F16, NBPF14, SPCS2, BCL2L12, LSM10, URI1, CDIN1, WDR70, FCF1, SKIC8, ZRSR2, RNF113A, POLA2,
STARD7, KRTAP9-4, CSNK2B, MEIOC, PARS2, NKTR, ATP5F1D, MTHFD1, AHCTF1, EXOSC1, PDCD6IP, FIP1L1, POLR1A, MRTO4, ICE1, SDHC, MARCHF5, TRAPPC11, MCM5, ESF1, LSM8, SMARCA4, KDM8, HAUS3, CENPW,
CHCHD4, FAM25G, ITGA3, NRF1, WBP4, FOXM1, NUP62, ANAPC15, RMP64, TOP3A, TTC27, ACTR1A, PSG7, AFG2A, DTL, CPSF4, UGP2, EIF2B1, ZNF574, PLA2G10, H3C13, AFG3L2, PPIE, DPH6, HEXIM1,
ATP5F1E, USP17L27, COX6B1, SPDYE3, ERCC3, THAP1, PFDN6, ESS2, ZCCHC8, UQCRQ, RPN1, MED28, MRPS30, ZAP70, SLC25A19, NDUFA1, IPO7, CGB5, PCYT1A, NOL8, POTEJ, ADAT3, ZNG1C, VBP1, LDLR,
TIMM22, TIMM50, DDAH1, STX18, STAMBP, NPIPB3, PYROXD1, INO80, GTF2H1, TRIM28, KCNC3, CFAP161, SNAPC2, H2BC11, VPS33A, TAF5, EHMT2, GSPT1, TEAD2, UQCRHL, STIL, USO1, ARPC4, RBM10, NUP214,
TRIM49C, DHX38, EBNA1BP2, AGAP11, DCAF7, RANBP2, MCRS1, TECR, H2AC19, MAEA, MCAT, GTF2H2C, BIRC6, SLC31A1, PTCD3, CNPY2, MTR, OXCT2, SLC31A2, MED27, PPIL4, GOSR2, NUS1, HNRNPAB, LSM12,
TARS1, BEND3, GPN1, RBM15, HOXD12, SAFB2, HGS, LRR1, WDR37, TMEM61, NIPA2, NO_CURRENT_175, FOXQ1, SETD6, LRRC8C, FHDC1, NO_CURRENT_211, CDKN1A, TTC23, PDE9A, AMOTL2, NO_CURRENT_38, GDNF-AS1, TSPAN6, KLHL1,
ZBP1, CFAP53, CLK4, DHX57, KLF15, NO_CURRENT_39, TSPY4, PCDHGA11, AP1B1, OR2T33, NO_CURRENT_180, OR2G3, PLIN2, ZNF449, RNF44, PATE3, STAC2, MAML2, ATG4B, KLRC3, LDHB, SH3BGRL, ST8SIA5, CTXN3, NO_CURRENT_64,
MON2, FGF18, SCRG1, TLR1, TMED3, RNF167, NO_CURRENT_29, AMH, SYTL5, TAS2R40, NO_CURRENT_152, FRMD6, OR5F1, SLC8A1, LGALS8, TAOK1, GUCY1A2, MSGN1, GUCY1B1, LDB1, CST11, KIF26A, TM9SF3, STK4, RGS3,
CDK2AP1, HDDC3, KPNA7, SLC36A3, AHSG, TRIM35, NO_CURRENT_158, TNFRSF1A, KDM5B, TMEM68, LRRN1, ZNF674, FAM135A, PICALM, BAMBI, PRND, OR56A3, AJUBA, ESYT2, EP300, YTHDF2, FANCF, GNPTG, SNX7, ZNF354B,
SHD, DAB2IP, SERTAD2, MAP4K4, NRK, GLRA1, EIF4E2, PROSER2, CLK3, TIMD4, HIC2, LRRC10B, MAP4K3, FLVCR1, RALGAPB, GOLGA2, FBXO40, TMEM238, POLR2J2, SPRED1, LATS1, EN2, RAP2B, RNF146, FADS1,
NO_CURRENT_81, RELL2, LZTR1, PRMT9, NRIP1, STK38L, NO_CURRENT_248, PHF10, PRR34, PMS1, DHRS3, ESRP1, CDCA4, NFKBIA, GRB10, NF1, CRYGS, PTPN12, CNOT8, BCL9L, ZNF486, EPB41L5, ZKSCAN5, ZSCAN30, UBASH3B,
RUNX1, CDC37L1, GORASP2, CRIP1, DCUN1D3, GMDS, PLAC4, PTPN3, TCF4, CCDC122, TAOK2, SAV1, WWC1, RNF7, SEC23IP, COP1, SPRED2, PDCD10, CAB39, PTEN, NF2

Cells: PC-9 (Lung Adenocarcinoma Cell Line)
Setup: Drug Exposure, 12 Doublings, Mutation: RIT1 (ETG6016) M90I| erlotinib 40.0 nM
Phenotype: response to chemicals
